Organism: Rattus norvegicus
Source: Enrichr library DrugMatrix
Set type: genes differentially expressed in rat or human cells and tissues after a compound
Resource: https://ntp.niehs.nih.gov/drugmatrix/

Up-regulated or higher (308):
Abcb10 Abhd14b Acaa2 Acadl Ackr3 Acp5 Acsf3 Acsl4 Acss2 Acta2 Adss2 Agrn Agxt2 Ahcy Ak3 Alad Ammecr1l Anapc5 Ankrd13c Anxa1 Anxa5 Ap2m1 Arhgap27 Arl2bp Aspa
Atf3 Atp1b1 Atp2b1 Atp5f1a Atp6ap2 Atp6v1h Bckdhb Bckdk Bkgd Bri3 Bzw1 C1qb C1qbp Calm2 Camk2n1 Cbs Ccni Cd63 Cdh1 Cdipt Cdkn1a Cdo1 Chd1l Chmp5 Cib1
Cipc Cisd1 Cldn3 Clns1a Cltc Cltrn Cnn3 Cnot2 Col4a1 Cox18 Cpeb4 Cr1l Creg1 Crem Ctla2a Ctsl Cxcl10 Cyp26b1 Cyp4a8 Dab2ip Ddc Ddit4l Dmgdh Dnaja2 Dpp4
Dpp7 Dstn Dusp7 Dync1i2 Echdc2 Ednrb Eif2s1 Eif5 Eln Emc3 Eml2 Enpep Epcam Eps8 Erlin1 Ermp1 Espn Etf1 Ethe1 Etnk1 Ezr Fam120a Farsb Fbl Fhl1
Fkbp5 Fmo1 G3bp2 Gadd45a Gars1 Gatm Gbe1 Gc Gclm Gdf15 Gdi2 Ggh Glul Gnptg Gpm6a Gpx2 Gpx3 Gsr Gsta2 Gstm1 Gstp1 Gstt3 H1f0 Haao Hdac6
Herpud1 HIAT1 Hif1a Hmgn1 Hnrnpa1 Hnrnpk Hp Hpcal1 Hspa4 Iah1 Idh3g Ifngr1 Il33 Immt Ipmk Irf1 Irf2bpl Itm2c Itprid2 Kat2b Kdelr1 Kiaa1191 Klf6 Klf9 Pnp
Laptm4b Ldha Lgalsl Lmcd1 LOC690109 Lrp2 Lsr Lyplal1 Lyve1 Macroh2a1 Manba Mapk6 Me1 Mettl3 Mfn2 Mgp Mif Minpp1 Mpz Mrfap1 Mrpl17 Mrpl28 Mrpl46 Mrpl57 Mrps33
Mrps7 Nat8f3 Ndrg1 Nek7 Nfe2l2 Ninj1 Nit1 Nit2 Nme2 Npm1 Odc1 Osgin1 Ovca2 Pacc1 Palm2akap2 Papolb Papss2 Pck1 Pdia3 Pdk2 Peli1 Per1 Pgam1 Pkdcc Plat
Plekhb2 Pnrc1 Ppfia4 Ppp1cb Ppp1r1b Ppp2ca Ppp3r1 Psat1 Psma6 Psmc1 Psmd12 Psmg1 Pttg1ip Puf60 Purb Pxmp4 Pyroxd2 Rab11a Rab17 Rab29 Rab2b Rack1 Rad23b Ralb Raly
Rapgef5 Rarres2 Rbbp7 Rdh16 Rfwd3 Rin2 Ripk4 Rnf10 Rnf19a Rnpep Rpl10 Rps11 Rps8 Rpsa Rrp7a Rtl8a S100a16 Sccpdh Sdcbp Selenop Septin4 Serbp1 Serpina3c Sertad1 Slc22a2
Slc25a10 Slc38a2 Slco1a1 Smad4 Snx3 Snx5 Sod1 Sorbs1 Sparc Sparcl1 Spp1 Spsb1 Srrm2 St3gal5 Stat3 Stmn1 Stradb Stx7 Sub1 Sugp2 Swi5 Tagln2 Tceal9 Tgif1 Timm23
Tm9sf1 Tmbim6 Tmed10 Tmed9 Tmem252 Tmem256 Tmem50a Tmlhe Tnfrsf12a Tns1 Tpm4 Tpt1 Trak1 Tsc22d1 Tsen34 Tsku Tspan3 Tspan8 Tuba1b Txndc12 Uba2 Ubl3 Umod Upb1 Use1
Vmp1 Wdr12 Wls Xylb Zeb1 Zfand6 Zfc3h1 Zfp354a

Down-regulated or lower (292):
Psmd2, Vps25, Slc22a12, Ttc5, Sdhb, Eif3h, Uqcrh, Dnajc15, G0s2, RT1-Da, Atp5mf, Cox7a2l, Phpt1, Tspyl4, Rexo2, Atp5f1d, Ccdc126, Ldhb, Tnfrsf11b, Jade1, Gclc, Dapk1, Mcee, Id3, Rfx7,
Pgk1, Dio1, Rpl23, Khk, Nr2f2, Rtcb, Fbxw5, Sert1, Dars1, Wfdc2, Clcc1, Tubb4b, Jun, Fahd2a, Sc5d, Rpl12, Furin, Washc5, Tbce, Sae1, Btg2, Crym, Plbd2, Agpat1, Chchd3,
Ndufb8, Apcs, Pi4ka, Ciao2a, Mpdu1, Slc25a52, Lamp1, Slc4a4, Clk2, Atp5mc3, Nedd4, Anp32a, Csde1, Clpx, C1h11orf58, Mgat4b, Tbca, Krt7, Tmem14c, Prkra, Timm17a, Nipsnap1, Galnt11, Tmed2, Mrps25,
Stmp1, Ephx2, Rpl39, Rnh1, Rps15, Sdhd, Crtap, Sostdc1, Banf1, LOC685548, Uqcrc2, Ctnnal1, Anpep, Srsf5, Scoc, Akr1a1, Fth1, Pcmtd2, Calb1, Mesd, Washc3, Coq8b, Cx3cl1, Reck, Lactb2,
Sumo3, Shmt2, Trappc6a, Mtch2, Rac1, S100a4, Sult1c2a, Thnsl2, Nsa2, Nlgn2, Npc2, Folr1, Cxxc5, Ndufb7, Slc16a1, Atp6v1c1, Hacl1, Slc25a30, Pofut2, Dgkg, Egf, Smagp, Cops9, Scnm1, Eif4e2,
Mrpl53, Hmga2, Hsbp1, Eif5b-ps1, Ostf1, Abcc4, Fuom, Rps6, Rhoc, Slc22a18, Popdc2, Pitpnb, Bola3, Hand1, Ndufb10, Atp5po, Tnfsf12, Defb1, Cox10, Wdr83os, Msrb1, Hao2, Samm50, Ugdh, Hspe1,
Acaa1b, Nme3, Rps17, Zfp36l2, UGT1A6, Rangrf, Pts, Rpl32, Igfbp3, Txn1, Apoe, Mpc1, Ndufb5, Cstb, Aldh6a1, Rps20, Prph, Psph, Cycs, Gabarap, Micos10, Glmp, Prxl2b, Cmbl, Rab5if,
Igsf11, Tmem134, Kmt2b, Rida, Amfr, Manf, Dmac1, Tst, Tardbp, Pdzk1ip1, Pah, Trim35, Fos, C13h1orf115, Adi1, Slc19a1, Mcrip2, Copz1, Spp2, Hexa, Ibsp, Tmed4, Ndufa5, Adora3, Calml4,
Ndufa3, Igfbp5, Alas2, Rps19, Ltbp4, Cyb5a, Mrpl42, Golga7, Tacr1, Ccl2, Kctd6, Maf1, Cox7b, G6pc1, Junb, Selenbp1, Mavs, Prss8, Ube2g2, Fahd1, Mgst1, S100a1, Ftcd, Zfp36l1, Cxcl12,
Bmp4, Grpel1, Gsta3, Ces1c, Map2k5, Esd, Smad5, Stard10, Commd9, Maf, Glb1, Aifm1, Ndufs2, Fn3k, Slc6a18, Txnip, Apoo, Ndufv2, Atp5mc1, Retsat, Copg1, Slc37a4, Dcxr, Pecr, Arrb2,
Atp6v0e2, Lamtor2, Sat2, Gsap, Pmpca, Trap1, C20h6orf136, C18h18orf32, Dctpp1, Marchf6, Nudt4, Comtd1, Ilk, Acsm2, Glod5, Kcna2, Rai14, Pcsk7, Rbis, Nedd8, Rufy3, RGD1564906, LOC302085, Fkbp1a, Mtx2,
Sephs1, Acadvl, Hspa5, Tnc, Lrpap1, Psmb3, Cryz, Cox5a, Bend5, Ubqln4, Nptxr, Fmc1, Sft2d1, Dcn, Grhpr, Prodh2, RGD1561181

Gene set: Tretinoin-7 mg/kg in Corn Oil-Rat-Kidney-3d
